# Finasteride-800 mg/kg in Corn Oil-Rat-Liver-3d

Organism: Rattus norvegicus
Source: Enrichr library DrugMatrix
Set type: genes differentially expressed in rat or human cells and tissues after a compound
Resource: https://ntp.niehs.nih.gov/drugmatrix/

Up-regulated or higher (301):
Fabp1, Cyp7a1, Mgst1, Use1, Gys2, Tm9sf1, Psma4, Tmt1a, Mpc1, Aadat, HSD3B, Pnpla2, Pmpca, Herpud1, Rbis, Rps7-ps20, Popdc2, Ndufa3, Fbxw5, Crym, Sorbs1, Atp5f1a, Reep6, Ephx1, Acaa1b,
Ghr, Depp1, Aifm1, Perp, Akr1a1, Vps35l, Nnt, Cpt1a, Hif1a, Acads, Rexo4, Acadl, Ssr3, Esd, Smim14, Decr1, Lamp2, Ldhal1, Pck1, Tmem205, Lcn2, Rps20, Nudt7, Rnase4, Ubl3,
Fabp7, Chchd3, Mrpl16, Mrps11, C17h6orf62-ps1, Gstm1, Xpo1, Psmb4, Enc1, Akr1c3, Echdc2, Vrk3, Ssr2, Tm9sf2, Mtx2, Hadhb, Aldh3a2, Timm23, Gk, Adhfe1, Dhdds, Cycs, Ehhadh, Retsat, Aadac,
Ankrd13c, Retreg1, Nme2, Ndufs6, Fasn, Cr1l, Churc1, Ifngr1, Pabir1, Hacl1, Hprt1, Adtrp, Bola1, Fmo1, Gdi2, Acadm, Auh, Nrbp2, Acsl3, Sod2, Pacc1, Chpt1, A2m, Pold4, Hmga2,
Rida, Rps8, Rbm8a, Rab29, Enpp2, C2, Hnrnpk, Gnmt, Cyp3a23-3a1, Rpl23, Aldh6a1, Arf4, Ugp2, Ndufs2, Rpsa, Zfand6, Cdo1, Cltc, Ivns1abp, Adora1, Tln2, Prdx1, Pxmp2, Glul, Diaph1,
Cyp3a18, Psma6, Timm21, Mdh2, Tmem14c, Ephx2, Mrpl41, Cmbl, Glyatl2, Sdf4, Fads2, Suclg1, Ugdh, Ywhah, Kdm5b, Pmvk, Adora3, Ddx27, Rab5if, Ran, Gstt3, Sec11c, Rpl6, Ube2b, Tmub1,
Spp2, Dnaja2, Ndufaf8, Washc3, Asic3, Hadh, Rpl18, Grpel1, Cyp51, Nptxr, Orm1, Mrps5, Pfkfb1, Ccdc126, Hypk, Arl8b, Txnip, Osbpl9, Cdv3l1, Scp2, Gclm, Rdh16, Fbxo9, Rbp1, Hmgn1,
Acox1, Sult1a1, Slc25a20, Dram2, Ncoa1, Cyp1a2, Serpina3n, Usp14, Smpdl3a, Ctsh, Gc, Rps11, Chmp5, Ndufv2, Sec23b, Havcr1, Tspan12, Ninj1, Sephs2, Hmgb1, Cpq, Fahd2a, Atp5mc1, Pcca, Timm13,
Clpx, Kdelr2, Got2, Vmp1, Cd14, Cldn3, Dhtkd1, Map2k5, Notch2, Timm8a1, Etfb, Chordc1, Rdh10, Icam1, Cela1, Ndufa10l1, Etf1, Glod5, Gsta2, Krcc1, Alas1, Lamtor2, Hibadh, Cyp2c22, Mrps16,
Akr1d1, Pgcka1, Atp5f1c, Clta, Mrps30, Ndufb5, Hp, Park7, Stard7, Cyb5a, Pyroxd2, Uba2, Adh4, Ghdc, Lyplal1, UGT1A6, Paics, Cth, Pbld1, Tgoln2, Gsr, Ppcs, Acaa2, Mtss1, Katnbl1,
Rps5, Aig1, Tmem256, Pgrmc1, Tsku, Bkgd, Sult1e1, Cox7b, Acat1, Tfrc, Vnn1, Psmc1, Uqcrc2, Ndufa5, Cept1, Vps51, Tacr1, Serpina7, Slc25a33, Mrps9, Crot, Cxcl9, Psme2, Pcbp1, Hmgcs1,
Lrpprc, Hsd17b10, Plau, Uqcrh, Tuba1b, Mif, Cyp2a2, Atp6v1c1, Asgr1, Shmt2, Nlgn2, Nrep, Tmem150a, Pdia3, Zfp354a, Itih4, Akr7a3, Acadvl, Ddc, Ndfip1, Yipf1, Rbbp7, Itih3, Selenof, Vdac3,
Zc3h15-ps3

Down-regulated or lower (299):
Abca8a, Abcb11, Abcb6, Abcc2, Abcc6, Abcf2, Abhd14b, Abhd2, Acly, Acox2, Acsl1, Acsl4, Adam10, Adipor2, Agpat2, Agrn, Agxt2, Ahcy, Aif1, Akap4, Akr1c14, Alad, Alb, Alcam, Ang,
Angel2, Aox1, Apcs, Apoa1, Apoa2, Apoa5, Apoc1, Apoe, Arap1, Arf5, Arl1, Aspg, Atf3, Atp5mc2, Atp5po, Avpr1a, Azgp1, Baat, Bacc1, Bag3, Bri3, Bsg, Btbd2, Btg2, C18h18orf32,
C1qa, C1qb, C1qc, C4bpa, C4bpb, C9, Ca3, Calm2, Canx, Cavin3, Ccdc80, Ccl6, Cd302, Cd63, Cd74, Cdh1, Cdip1, CES5, Cfi, Cideb, Clec4f, Col4a1, Comt, Cope, Copz1,
Coq7, Cox5a, Cp, Cpb2, Cpn1, Crat, Crb3, Csrp1, Ctdsp1, Ctss, Cuta, Cxcl12, Cyp2e1, Cyp2f4, Cyp4f6, Dars1, Dcxr, Ddhd1, Dgat2, Dmgdh, Dnase1l3, Dpp4, Dpys, Ebp, Eci3,
Eef1b2, Eef2, Eif5, Enpep, F5, Fads1, Fbp1, Fcna, Fetub, Fmo5, Fos, Ftcd, Fth1, G0s2, Gadd45a, Gamt, Gchfr, Gda, Gdf15, Gjb1, Gnpnat1, Golga7, Grn, Gsap, Gsta3,
Gstp1, Gusb, Hal, Hao2, Hdac1, Helz2, Hpn, Hrg, Hsd17b6, Hspa5, Hspa8, Htra1, Iah1, Ibsp, Icam2, Id3, Ier2, Igfbp2, Igfbp3, Jkamp, Jpt2, Jtb, Jun, Jup, Khk,
Klf6, Pnp, Klkb1, Lamtor1, Ldha, Lman1, LOC120101643, LOC120102456, LOC685548, Lsr, Macrod1, Mrpl30, Mrps7, Msmo1, Mst1, Mtarc1, Mtarc2, Mvd, Myh9, Ndufb10, Ndufb11, Ndufb8, Ndufs7, Nfe2l2, Nit2,
Nme3, Npc2, Nr1h4, Nsdhl, Nsmaf, Ntmt1, Osgin1, P4hb, Papss2, Pccb, Pcsk7, Pdia4, Pecr, Pgam1, Pgap2, Pgk1, Phb2, Phlda3, Pitpnb, Pklr, Plaat3, Plbd2, Plg, Plk2, Plpp3,
Pon1, Ppa1, Ppp1r3c, Prdx2, Prlr, Prodh2, Psmb10, Psmb3, Psmd2, Psme1, Psmg1, Pts, Pttg1ip, Puf60, Rab11a, Rab38, Rack1, Rarres2, Rexo2, RGD1561181, RGD1565157, RGD1565889, Rnaset2, Rnf139, Rnh1,
Rpl10, Rpl10a, Rpl12, Rpl29, Rpl39, Rps15, Rps17, Rps3a, Rps6, RT1-Da, Rtcb, Samm50, Sat2, Sc5d, Sdhb, Sec11a, Secisbp2l, Selenbp1, Serpina10, Serpina11, Serpina3c, Serpina3m, Serpind1, Serping1, Sft2d2,
Sgta, Shfl, Sigmar1, Slc10a1, Slc22a18, Slc22a7, Slc25a25, Slc25a3, Slc25a45, Slc39a8, Slc40a1, Slco2b1, Smpd1, Snrnp25, Sod1, Sparc, Sptbn1, Srd5a1, Srsf11, Stac3, Steap3, SULT1C1, Sult2a1, Sumo3, Tdrd7,
Thnsl2, Tle5, Tmem176a, Tnfrsf9, Tpcn1, Tpt1, Trim28, Tsc22d1, Tst, Tubb4b, Tyrobp, Ube2l6, Unc5a, Unc93b1, Urah, Uso1, Usp3, Vkorc1, Wbp1l, Zbtb7a, Zfp36, Zfp36l1, Zfp513, Znrf1
